Organism: Homo sapiens
Source: Enrichr library LINCS L1000 Chem Pert
Set type: genes differentially expressed after treatment with a drug or compound
Resource: https://clue.io/

Up-regulated or higher (78):
AASS, ABCA5, ADAM17, ADRB3, AKR1C3, ANKRA2, APMAP, APOOL, ATP2B2, BCL10, BCR, BRD3OS, CALCRL, CCL5, CDH6, CPD, CXCR5, DHRS7, DUSP7, EDA2R, EHMT1, ETF1, FASTKD5, GTF2H2B, GTF3C2,
HACL2, HLA-DRA, HMGA2, HSPG2, IPO9, IQSEC3, ITCH, ITGA2B, ITSN2, KAT7, KAT8, KAZN, KCND3, KCTD5, KHDRBS3, LDB3, LHCGR, MAPKBP1, MEAK7, MLN, NEMP1, NPEPL1, NPRL3, NQO2, NR0B1,
NR0B2, OGT, OR7A5, PDE4DIP, PGGT1B, PIGH, PKLR, PLCE1, PLEKHH3, PLXNA1, PRAF2, PRPF18, PRY, RAB11B, REEP4, RFPL2, RFX1, RGS5, RPA1, RPL18, RREB1, SOS2, SOX11, TCTN1, WASHC4,
WSB2, XBP1, ZNF821

Down-regulated or lower (37):
ABHD5, ACKR4, AGXT, APEH, ATG13, ATG3, ATP8B3, ATP9A, B9D2, BABAM2, BBIP1, BCAT2, BTBD7, CAPN1, CD7, CLTB, CYP1B1, CYSLTR2, DDX23, DHX38, DNAJC9, ERG, GAR1, HDGFL3, ITGB5,
KRT31, MAPKAPK2, NAV2, NR1H2, OLFML2B, RECK, RNPS1, SPAG7, STK25, TEDC2, TP53BP1, ZNF318

Set: CPC002 HA1E 6H-u-46619-10.0
